Almonertinib (hydrochloride)_MIA PaCa-2
Homo sapiens, Harmonizome dataset Tahoe Therapeutics Tahoe 100M Perturbation Atlas

Almonertinib (hydrochloride) perturbation in MIA PaCa-2 cell line (Tahoe Therapeutics)

Set type: drug perturbation
Association: gene-drug perturbation associations by differential expression of gene following drug perturbation
Measurement: gene expression by RNA-seq

Increased expression (100):
MT2A TMSB10 RPL35A IL1RAPL1 RPS19 RPS12 SEMA3A IMMP2L TPT1 TP63 HSP90AA1 RPL12 TSC22D1 RAD51B RPL36 CADM2 RPL23 CD44 HLA-A IFI6 ZDHHC14 RASSF8 MT1X RPL26 DPH6
POTEF CFAP299 DPYD EFNA5 B2M MT1E HLA-B PMP22 RUNX1 S100A9 VIM SERPINA3 PFN1 TNFRSF6B RPLP2 EGR1 RPS21 RPL37A LPP RPL31 FTL ANKRD12 PDE10A RPS8 VEGFC
UBE2E3 IFITM1 RPS3 RPS4X RPS17 PMEPA1 CTSC RPL9 RPL34 RPS24 NPAS2 SMYD3 TFPI RPLP1 THSD4 RPL27 IQCJ-SCHIP1 PTK2 EXOC4 TPI1 RPL36A RPL28 CUBN RPL18 PABPN1
WDR27 NCEH1 NFKBIA CCDC190 GNGT1 AREG RABGAP1L RPS13 CSMD3 ANTXR2 PRELID2 IER2 DNER SP100 IFITM3 INTS6 S100A6 RACK1 HELZ2 SDCCAG8 RPL17-C18orf32 TPRG1 ENO2 CEP128 PRKN

Decreased expression (100):
GAPDH ERRFI1 HSP90B1 HSPA5 TXNRD1 SPAG9 EZR CANX SCD PABPC1 NPM1 ERO1A KMT2E USP34 NAMPT MKI67 CENPF HSPA9 MACF1 RAI1 ARHGAP5 HSP90AB1 MAP1LC3B DYNC1H1 GARS1
AHNAK EMP1 ERC2 RTN4 RPS6 TM4SF1 ANXA1 SET ZNF217 BIRC6 KDM3A CLTC HSPA8 PRKDC ASAP1 OGA MATR3 AP2B1 HOOK2 NUP58 UBC LOC112694756 EEF1A1 WNK1 HNRNPU
SMG1 APP WDR45B TAX1BP1 APLP2 ITGB1 TMSB4X EIF1 TOP2A YWHAZ HNRNPA2B1 RABGEF1 IPO7 EIF3A AFF4 CKAP5 JMJD1C PPP2R2A CEP170 EEF2 WDR26 SPTAN1 MARK3 PGK1 ANLN
KMT2C MORF4L2 ZEB1 P4HB ADAR SRSF4 PJA2 MYH9 PHLDB2 SRRM2 ERC1 NCOR1 RLF EIF4A2 SEPTIN7 PDIA6 POLR2A ADAM17 IGF2BP3 TNFRSF10D MAP4 DST ARID4B DNAJC5 RBM39
